CRCGN008_HEPG2_24H:A04
Homo sapiens, Harmonizome dataset Carcinogenome Chemical Perturbation Carcinogenicity Signatures

DMSO perturbation at 24 h in HEPG2 (Carcinogenome)

Set type: small molecule perturbation
Association: gene-small molecule perturbation associations by differential expression of gene following small molecule perturbation
Measurement: gene expression by L1000 assay

Increased expression (723):
MAMLD1, PPARG, NR1H2, MLLT11, MYLK, ADRB2, STIMATE, INTS3, HERC6, E2F2, ABCC5, ATP11B, CXCL2, EPHB2, P4HTM, ANO1, TAC4, CHMP6, VAV3, IL1B, CBR3, MCOLN1, PNKP, DYNLT3, AMDHD2,
GSTZ1, STAP2, INPP4B, ADGRE5, NR3C1, MSRA, DNAJB2, NOTCH1, AGL, TIMP2, ETV1, POLE2, PEX11A, BACE2, MICALL1, KCNK1, GPER1, CD40, STK10, PRKCH, CXCR4, LOC122526780, L1TD1, UTF1, PFKL,
ADIRF, SSBP2, MTERF3, GPS1, RRAGA, CARMIL1, KIAA0513, OGFOD2, KLHL21, SMARCA2, PPP2R1A, PIH1D1, PWP2, KLRC1, KDM5A, NAP1L2, DNMT3L, GATA3, PRR15L, GARRE1, AP2M1, NOC4L, ARL4C, SLC36A1, RXYLT1,
TPGS1, TIAM1, GNAI1, MARCHF8, ZNF365, DCUN1D4, MTM1, SCRN1, MIA, CCL4, KPTN, FN3K, WNT5B, PLS1, TRIM6-TRIM34, LRIG3, JADE2, TTLL4, NAPSA, TESK2, NANOS3, SATB1, HOXA7, ATP1A3, ARHGAP19,
KIF5C, HLA-DRB4, SEC14L4, PDLIM4, DCAF11, CAPN5, GATA2, GPR161, GFOD1, SSTR1, EFNA4, NKX2-8, GCM1, PRSS3, CROT, NR5A2, CCRL2, TNRC6B, MTG1, CCL8, MAGEC3, CRTAM, PLD3, MCTP1, CAPN11,
CSTF1, CLIP4, PLSCR1, PMAIP1, SPATA17, GPATCH3, CCNF, DHRS11, POU3F3, NAGK, SMG9, MYLIP, COQ8B, GDAP2, SHH, MRM1, TNIP3, EVA1B, SASH1, ARIH2, IFNG, CCL1, BAX, MRPL30, FPGS,
SLC49A3, LPXN, CHN1, TP53AIP1, RXFP3, BBX, PNPLA6, GRIN2D, MCTP2, ZNF331, IL12A, FOXD2, NDUFAF7, ARPC1A, DUSP3, ITPKB, EPB42, IDUA, SLC4A5, MAN2C1, ATP13A2, OPRPN, MOCS2, CYP2R1, ULBP2,
USP5, ZMYM1, MCPH1, CEP97, BBS7, CEP83, TUBGCP5, GNAT3, KNG1, FOS, FBXO2, ELMO3, DAAM2, PRSS2, SEC22A, PYY, PSMC4, ZAP70, FOXD3, EHBP1L1, INPP5F, PTGS2, LILRB5, SAYSD1, CXCR6,
PKLR, UGT2B17, AIRE, WWP1, ARAF, LIPG, ART4, ZNF385D, RNF38, EVL, MKS1, DKK3, GALR2, UGT2B15, GSC2, ATP6V0D1, TBX3, MAPK4, RASL12, P2RX4, MAGEA11, ZNF589, CYP7A1, BIN3, TAB1,
PEF1, SERPINI1, THG1L, TLR4, TTPA, TCF12, HAUS6, WDHD1, SYNPO2L, MICA, HELLS, IKZF4, LFNG, FKRP, KRT5, S1PR2, FIRRM, PDZRN4, TRAF1, CLDN14, IRGC, FAM110A, TBX4, GZMH, EXTL1,
IL1A, NLRP1, UBA7, EPHA3, NRG2, UGT2B4, MAGEC1, PRDM8, SYNE1, RIN3, CELA2B, PRR5, MORC3, GMDS, PLCD1, CBARP, RRAGB, KCNJ2, DDX60, FRK, KCNG2, ZNF185, SSH1, GPT, TCERG1,
PNLIPRP2, FAAP100, ISLR, KHDC1L, GBP1, ACKR1, MYO9B, ILF2, FAM222B, PORCN, ZNF148, MX1, OMP, PLEKHH3, LTBP4, KLHL41, VRK3, GUCY2C, SLIT2, GZMB, PILRB, TRANK1, ACP6, PCGF3, TTC31,
POLD1, CCL3L3, POU1F1, ETV2, NOD2, PARP16, NAP1L4, ACOXL, SLC30A10, FOXB1, SLC22A4, SFI1, FLT3, KCNAB3, VSNL1, PLA2G1B, GMEB1, CDADC1, QPCTL, AFF3, NAGLU, ZNF587, STMN3, ZBTB25, VPS35,
MTNAP1, NEUROG3, KCNV2, LRRC19, APOBEC3C, TFAP2C, PDCD1LG2, FSCN2, DDX52, WDR46, VSTM4, LUC7L3, PCSK1N, KDM4D, RNF146, SLC6A12, RHOT2, IRF3, KLRC4, MARCHF2, COL16A1, CPA1, TRPC5, ITK, EREG,
TTYH1, ULK1, NPHP1, KLRC3, PIAS4, F13B, NUBPL, ASCL2, ADAT1, HOXA2, DIXDC1, IRF5, NOVA1, ITGAX, TEX11, CAMTA2, GALK1, PCDHGC3, ETNK2, SYMPK, PLTP, RGSL1, MRPS18C, GNAT2, GLRA3,
ZXDC, WRAP73, PBX3, SELE, TLR6, APOBEC3F, SPTBN5, JMJD7, HNRNPM, BUB1B-PAK6, PRSS16, IL10, PCNX1, APOL3, FOXF1, TEX12, TBXAS1, EBF2, APOM, IGFBP6, CNGA1, ZBTB17, VPS37B, MYO5C, HLF,
TLR1, WDR91, CMTR1, OLFM4, TTLL3, LOC124900388, RFX2, FASLG, EPHB6, CD5L, CELA2A, PTN, RPA4, EFHD2, CLEC2D, TRPC3, BAHCC1, ZNF276, ADCY8, CXCL3, CYP39A1, GOLGA4, LCOR, MAPKBP1, GOSR2,
MAGIX, PTHLH, CD96, FAM110D, FCGRT, PCDHA10, SH3TC2, SZT2, ID3, RSBN1, TRIM2, ACO1, EMC10, WRN, MSTN, ADH6, CDK9, TLX1, NANOG, TGM4, ZBTB20, STXBP2, ACADSB, SIRT6, ACP3,
OSBPL7, HSD17B3, SMR3B, RAB4A, SPHK1, PLAGL1, ADGRE2, GRIK4, SHQ1, TNFRSF14, ZBTB33, EPHX2, NANOS2, PRND, CNMD, MNMIP1, PIP5K1C, FER, SYNJ2BP, LPAR2, REG3A, ARFGAP1, KDM4C, CCDC70, SNX24,
SCRN3, SIK3, MEP1A, PRKCE, PCMT1, JAM2, LGI2, ATXN7L1, PLEKHM2, HSPA1A, NUCB1, OXCT2, IFT70A, PRRG2, NLRP3, SERPINC1, FFAR2, OR10H2, RAD54B, DZIP3, MCM3, KCNE1, EGFR, S100PBP, ARMH3,
CCDC15, TRIM62, CYP2C9, APBB2, COL6A2, CELA3B, SNX1, GBP2, JPH3, BFSP1, CCL23, MGLL, ZCCHC4, FOCAD, DDX4, IKZF3, SNX27, ELOA2, RASGRP1, ARHGAP10, SLC25A37, SCRT1, HEATR3, MAP7D3, AANAT,
EVX1, VPS54, CASR, POLR1A, DZIP1, CBR4, BEST2, CCDC134, MTA2, RASIP1, TRIM28, PEX12, IFNA8, CTTN, MAPK8IP3, FOXN1, PSMB8, CCDC82, PARP12, SLAMF1, MBOAT7, TOP3B, PLAA, CSPG4, ZNF226,
LGR4, PTOV1, NAPG, HMGCS2, PSMD11, KANK1, PISD, CHRNE, SGMS1, OLFML1, ZBTB6, SLC12A9, CBX7, TACC1, ZBTB48, RHD, CCDC40, CYP27A1, SACS, ONECUT1, TBCEL, HOXA10, NGF, KLHL27, ABCB6,
CPNE6, EP400, SLC38A4, ARSL, CCL15, MUC2, ABCB11, ODR4, IFT74, SGSH, WNT2B, FOXE3, LBX1, SSX1, TMA16, ZNF750, CYP3A43, JPH2, PLGRKT, BPGM, SYTL3, TCF15, AKR1C4, LEFTY1, OPA3,
TMEM47, GCM2, ZBTB32, SLC43A3, ZNF442, LILRB1, ASPA, ZKSCAN2, LRRC3, CELA3A, SBNO1, GPC3, SH3GLB2, DNAJB14, TNFRSF8, UGT2B10, BNIP1, RPAIN, CEBPZ, ERO1B, SPOP, CHRND, CDON, HIC1, ZNF324,
MEOX2, TTC23, PINK1, ZNF254, TMUB2, MMP3, ELAVL2, MAP3K6, REG1B, OR7A17, LAG3, ZNF460, PPEF2, UROD, CHODL, CRADD, STX11, IGSF6, GPD1L, STAG2, PI4K2A, TCF21, EXTL3, CTRL, HOXD9,
WARS2, PRR5L, TRIM45, KCNC1, PBRM1, TNFRSF25, RABAC1, IL21R, PARP11, KRT14, CCNJL, SH3BP1, CEP112, BMP8B, CWH43, NXPE4, SMTN, CDC42EP4, SCRG1, HID1, HGS, GNRH1, EMSY, FBXO22, MAPKAPK3,
GYPE, PNLIP, CD72, GABRQ, IL36A, ELL2, KCNS1, KLK1, YIF1B, FHL5, CTDP1, GPR183, PPFIA1, NRDE2, KMT2B, MIMS2, GOLGA3, SLC12A1, TRIM46, SKA1, PPP4R4, TCIRG1, CD8A, PID1, ZNF80,
NSF, GBA1, CCN3, DGKQ, DDX51, RPAP2, PAQR5, PAFAH1B3, MAPKAPK2, FLVCR2, ATG4A, CMAS, GATD3, TEF, UBE4B, MACO1, WDR19, CXCL6, AVPR1A, NUDT6, PPARGC1B, PRKD2, STK11

Decreased expression (323):
ADI1, TIMM9, FASTKD5, TLCD3A, CCNB1, GNAS, ACOT9, COG7, KDM3A, HSD17B11, TNFRSF21, GADD45A, SPAG4, DNM1L, POLR2I, CCDC86, HACD3, IARS2, PEG10, DSG2, PPP2R3C, DHRS7, MRPS2, HERPUD1, ISOC1,
NGRN, PCNA, CHMP4B, NRIP1, BLCAP, CNDP2, ITGB1BP1, DCK, RGS19, TRIB3, NVL, HSPE1, MZT2A, TARBP1, YME1L1, HMGCS1, ZNF629, PRPF4, THAP11, COX7B, RABEPK, TBCB, TIMM10, NDUFB1, TLE1,
UBFD1, TRIAP1, POLE3, NOL8, RPS27L, PLEKHJ1, CCDC59, MAIP1, PRDX4, RNFT1-DT, MRPL33, RNF113A, USP6NL, COX5B, TOPBP1, SAC3D1, PPP1R26, ZW10, TMEM258, COA4, IDH1, TXNDC9, PDZD2, C2CD2, KBTBD11,
UTP3, SNRPB2, WDR37, SCAND1, SPDEF, ZFP30, BOLA2B, ESYT1, RPS17, RUFY1, CD320, EMC7, RNF139, RPS12, GCC2, DCTPP1, RPS4X, RND3, ZNF467, ATOX1, TOR1A, POLR2G, CDKN3, IER5, TXNL1,
WDR12, SPCS1, MRPL40, FNTA, IFNGR1, NDUFB3, CPTP, PRR7, SLC4A1AP, TTI1, COX6B1, ECT2, ANXA4, TAF5L, TPT1, RPS10, RWDD1, OSER1, MZT2B, RPS19, ASPHD1, RPL41, RPS18, AZGP1, SINHCAF,
NDUFS1, RPL12, FASTKD3, RNF167, ITGB2, TIMM8B, RAB5IF, NXT1, RMI1, DDX3Y, RPL7A, NRDC, KHDRBS2, ATP5F1E, TPX2, CKS2, UQCR11, MRPL35, BBLN, CLIC4, CTSH, TRAPPC12, NDUFB11, SPATS2, MRPL34,
UQCRQ, UNC50, SNRPG, CYB5R3, RPL9, LIMS1, ATP6V1G1, CTDNEP1, RPL32, GINS1, RPS23, BCL7C, RPL23A, MRPL23, THOC7, YARS2, PIEZO2, ZNF274, MT-ND5, EMC8, CCNG1, ZNF133, RPL30, NKRF, WAC,
TOMM6, FBRS, TRIM8, NR2F6, TMEM268, FBXO28, YEATS2, ATP5MJ, CDIPT, AGFG1, POMK, SMIM40, ATRAID, TBC1D15, CNIH1, CTNND1, CCL20, NOPCHAP1, RAI14, RPP25, MMP24-AS1-EDEM2, NFU1, NDUFS4, EEF1E1, ERH,
SMG8, RPL37, RNF39, MOAP1, SESN1, CEBPD, HINT1, RPL39, GTF3C4, KANSL2, TNFAIP8L2-SCNM1, YKT6, ANKZF1, CHCHD2, MRPL48, COMMD1, MRPS17, UBE2D2, OSMR, GNG10, COXFA4, ZNF146, GMFG, IDI1, NANS,
IMP4, LMAN2L, NUP93, DDRGK1, NOP10, CDK5RAP1, RPS24, CA8, CASP3, SSR2, GTF3C3, HRAS, RALY, RBM15, SLC35A1, LSM5, LSM3, COA7, AP3M2, TOR1AIP2, UTP25, MPC1, ACTMAP, RPL36, EIF2S3,
GPN1, QRSL1, ITGAM, PSMD14, NDUFV2, EBAG9, POP7, PHF21A, HLA-DMA, BRIX1, KIF2A, TOR4A, RPS3A, TSC1, UBC, PDCD5, DBI, LSM6, PPID, MRPL17, RNASET2, GEMIN6, TMED1, PTPRA, TSPOAP1,
RPP38, PNO1, ASAP2, VPS4B, MCFD2, NDUFA1, MMADHC, RBP3, SH3GL3, PLA2G15, SYNGR3, MYNN, PPP1R13B, CLDN6, SEC61G, KRT10, MYDGF, MNT, F5, EXOSC8, SLC61A1, SEC16A, SNAP29, CDC73, RGS10,
PSME2, SEMA3B, RBCK1, ARPC3, AFG2B, RPL35, BTK, APMAP, TTC27, CYB5A, TFRC, EEF1A1, ZMPSTE24, COX7A2L, SLC29A2, BFAR, COX7C, SQLE, EFCAB14, DEGS1, PDCL3, CAMLG, HOXC11
